Organism: Homo sapiens
Source: Enrichr library LINCS L1000 Chem Pert
Set type: genes differentially expressed after treatment with a drug or compound
Resource: https://clue.io/

Up-regulated or higher (103):
IFNW1, PDE4DIP, CYP2R1, TCF20, NR4A3, CCDC86, ADAMTS8, NOX4, TAF5L, IPO9, HTR3A, PTGDR, FBXO9, MACO1, INTS9, TBC1D1, CTSL, JMJD7, NRG1, PPP1R14B, PNP, IL6ST, KDM4A, PGAM1, ACAA2,
LOC100170939, RGS9, NR4A1, NOTCH1, UCP3, CALU, E2F3, RELB, RPA2, TCF12, ETF1, PRKX, MYCBP2, MPP3, KCNA2, TCEAL4, IFNA14, SYNRG, IQSEC3, PRPF18, KIF22, TXNRD1, XK, JAG2, OAT,
PLPBP, TNFAIP8, DNMT1, TALDO1, NUP42, KIF17, NPAS2, LETM1, APOA1, OGFOD1, ARHGAP19, ETS1, HAVCR1, IFT20, ITPR1, MOG, SEC63, RPAP1, KIAA0894, IL12A, UGGT1, INHBE, PRKCI, CDK5R1, WWC2,
ITGBL1, MTHFD2, DPYSL4, TAF6, IGFBP1, PPFIBP2, PIP4K2A, SHTN1, DTX2, TRAM2, WASHC3, PRR14, DTNA, NUDT18, MLEC, PPIA, NRTN, P2RY2, IL17RC, ITGA2, DEFB1, TANC2, KCND3, IGKC, COPZ1,
HSPG2, CDC14A, CTNNAL1

Down-regulated or lower (53):
ABCA2 ABCG1 ACVR2B ADGRB3 AKR1C1 ALG8 ANKRA2 AQP1 ASAP3 ASGR2 ASPH ATXN7L1 BABAM2 BTC C9 CALCOCO1 CALM1 CALR CANX CD69 CEACAM5 CEACAM6 CEP135 CFLAR CIB2
CLCA2 CLDN7 COL8A1 CRNN CTNND1 DHRS2 DLK2 DNAJC2 DNAJC4 DPP4 DYNC2LI1 ELK1 ESS2 FAM163A GATA3 GOLGB1 GPATCH8 GYS1 HCG4 HSD17B12 NALF2 PIK3R3 PVRIG SPX TMEM109
TNFRSF4 ZNF862 ZNF91

Gene set: CPC006 SKMEL28 6H-akti-1/2-9.1
